Organism: Homo sapiens
Source: ChEA3 benchmark signatures
Content: genes that go up after a single transcription factor is knocked out, knocked down or overexpressed (GEO study)

Genes (289):
SEC31A, FHL2, PPP1R8, CLIC1, PSMG2, WARS1, P4HB, SLC7A5, HYOU1, RBM42, CPNE1, AP2M1, USP11, B2M, COL23A1, KDELR1, TLNRD1, NOMO2, SSR2, MESD, ATP5MG, RPL19, GABARAP, RPS20, NACA4P,
TMED3, FCGRT, RRAS, HLA-C, NRROS, RGS19, PLTP, RNF149, LAMTOR1, RPS7, MLF2, TPX2, TKT, TUBB, TIMP1, IFITM2, TMEM214, PHGDH, PPP1CA, HLA-DRA, COTL1, RPS5, GMFG, MT-CO1, WASHC1,
CMBL, PLOD3, H1-0, HLA-DMA, NDUFA3, TAGLN2, RIPOR3, RPS26, MT1G, TMEM147, SLC35B1, WASH2P, PPP1R14A, SMIM3, CPXM1, FLOT1, AARS1, TGFB1, MT-ATP6, SERPINH1, WDR83OS, PTBP1, BASP1, PLAAT3, CCND3,
TUBB4B, MYADM, ITM2B, PRF1, PTPN6, PDIA3, LGALS1, IL2RG, RPS2, CCNI, IFNGR2, CEBPB, HLA-B, UQCR10, PSAP, HDC, RHOG, PIGP, MRPL36, S100A4, FAM171A1, GANAB, APLP2, KLF1, HLA-DPA1,
HLA-DRB1, DAG1, NBPF14, S100P, RPL9, CAPNS1, RPL39, IFITM3, RPLP1, KDM5D, ABCF1, SURF4, S100A6, SH3BGRL3, STRADB, FAM8A1, SLC38A2, ACTB, UBA1, RPS28, NFKB1, EIF4EBP1, NCKAP1L, EEF2, PRKCSH,
GNG5, GNAS, MT1F, PCBP1, PHB2, GPSM3, PSME1, BTK, CLEC11A, PLD3, PDIA6, RNASEK, MEST, RPL8, SLC25A6, HERC2P9, ANKRD27, EMP3, MT1HL1, CS, TIE1, RPL30, SNRPA, HMGN1, FAM117A,
CD81, SERF2, EIF3K, ATP2A3, HMGN2, LY6E, RFLNB, BSG, TBL1XR1, LAPTM4B, CBS, SMYD3, ALDOA, MSN, ITGA2B, MOB4, SPCS1, NFE2, HCST, DENND5A, CLNS1A, LAPTM5, PFN1, NUCB1, RPS18,
HSP90AB1, TIMP3, WASH3P, SNHG6, NBPF9, PRPF8, CD99, HIF1A, CAP1, DNMT1, HLA-DRB5, CSRP1, RPL41, MYL12A, DDIT4, TYROBP, CSNK2B, PGAM1, MT-ND2, TMCO1, HSPA5, MARCKS, GMPR, CST3, PDLIM1,
H2AZ1, PPIA, PABPC1, MT1H, MTSS1, RAN, PEDS1-UBE2V1, FLNA, CD74, CFL1, H3P6, MT1X, GNB1, TMBIM6, PPIB, GARS1, SEC11A, VIM, DLST, SLC1A5, CD34, HLA-A, RPL21, CSTA, SLC25A3,
PLOD1, DCAF6, PTGS1, PKM, OPHN1, ATP6AP1, GPI, ARCN1, ALDOC, SPINT2, TMEM258, EEF1G, CMTM5, RAC2, ATXN10, APOE, MEA1, P2RX1, SNRPB, MT2A, AP2S1, PTTG1IP, FXYD5, GSTP1, PCK2,
TMSB10, DDX39B, MYC, EIF1, ACTN4, PPT1, TUBB3, RPLP2, TTC7B, ACTG1, DDOST, EIF3CL, BAG6, CYC1, EIF3H, TUBA1B, CD63, TPT1, UBA52, UCP2, PRDX4, TXNDC5, SET, NMD3, LDHA,
IDH2, MT-ND4, ZNF581, PPP1R18, PSMD8, UQCRFS1, TYK2, FAU, SSR4, MAGED1, CALR, GATA1, ARPC1B, TRIM28

Experiment: MECOM KD HUMAN GSE16238 CREEDSID GENE 2342 UP
